Organism: Homo sapiens
Source: Harmonizome dataset LINCS L1000 CMAP Signatures of Differentially Expressed Genes for Small Molecules
Set type: small molecule perturbation
Association: gene-small molecule associations by differential expression of gene following small molecule perturbation
Measurement: gene expression by L1000 assay

Increased expression (68):
1060P11.3, ABHD4, ADAMTS1, ADH1B, ADIRF, ALDH6A1, ANK3, ATF3, ATXN1, AZGP1, CAV2, CCL19, CCNG2, CD99, CDKN1B, CEP57, CFD, CHAC1, CHRDL1, CLU, CNOT4, CRYAB, CRYBG1, CSRP2, CTH,
CX3CL1, CX3CR1, CXCL12, CYP1B1, DMD, DNAJB2, EFEMP1, EFNB2, EIF1AY, ERBB4, FGF13, FHL1, GATA3, HERC5, HSPB8, IRS2, KRT15, LPL, LY75, MEF2C, NEBL, NIBAN1, OSR2, OXTR, PIK3R1,
PLAAT3, PLPP3, PPP1R3C, PSAT1, PTGDS, PTN, RARRES1, RGS5, STC2, SUV39H1, SYNM, TBX2, TFPI, TMEM47, TNFSF10, TPD52L1, TSC22D3, ZCCHC24

Decreased expression (52):
- AK1 (adenylate kinase 1)
- CBLB (Cbl proto-oncogene B)
- CCL20 (C-C motif chemokine ligand 20)
- CD44 (CD44 molecule (IN blood group))
- CHGB (chromogranin B)
- COMP (cartilage oligomeric matrix protein)
- DUSP4 (dual specificity phosphatase 4)
- DUSP6 (dual specificity phosphatase 6)
- ENC1 (ectodermal-neural cortex 1)
- FAP (fibroblast activation protein alpha)
- FOSL1 (FOS like 1, AP-1 transcription factor subunit)
- GLS (glutaminase)
- GOLGA8A (golgin A8 family member A)
- GOLGA8B (golgin A8 family member B)
- HBEGF (heparin binding EGF like growth factor)
- HSPA8 (heat shock protein family A (Hsp70) member 8)
- IER3 (immediate early response 3)
- IL1B (interleukin 1 beta)
- INHBA (inhibin subunit beta A)
- INSM1 (INSM transcriptional repressor 1)
- LAMC2 (laminin subunit gamma 2)
- LAPTM4B (lysosomal protein transmembrane 4 beta)
- MAFF (MAF bZIP transcription factor F)
- MMP9 (matrix metallopeptidase 9)
- MYC (MYC proto-oncogene, bHLH transcription factor)
- NR4A2 (nuclear receptor subfamily 4 group A member 2)
- NRG1 (neuregulin 1)
- NT5E (5'-nucleotidase ecto)
- PHLDA1 (pleckstrin homology like domain family A member 1)
- PHLDA2 (pleckstrin homology like domain family A member 2)
- PI3 (peptidase inhibitor 3)
- PLAU (plasminogen activator, urokinase)
- PLAUR (plasminogen activator, urokinase receptor)
- PLOD2 (procollagen-lysine,2-oxoglutarate 5-dioxygenase 2)
- PRKCD (protein kinase C delta)
- PTGS2 (prostaglandin-endoperoxide synthase 2)
- RAI14 (retinoic acid induced 14)
- SERPINB3 (serpin family B member 3)
- SLC16A3 (solute carrier family 16 member 3)
- SLC20A1 (solute carrier family 20 member 1)
- SLC5A3 (solute carrier family 5 member 3)
- SPP1 (secreted phosphoprotein 1)
- SPRY4 (sprouty RTK signaling antagonist 4)
- STX1A (syntaxin 1A)
- TFPI2 (tissue factor pathway inhibitor 2)
- THBS1 (thrombospondin 1)
- TIMP3 (TIMP metallopeptidase inhibitor 3)
- TM4SF1 (transmembrane 4 L six family member 1)
- TSPAN4 (tetraspanin 4)
- TXNDC9 (thioredoxin domain containing 9)
- VEGFA (vascular endothelial growth factor A)
- XIST (X inactive specific transcript)

Set: BRD-A58767537_afatinib_HME1_3_h_1.11_um
